LJP006 LNCAP 24H-QL-XII-47-10
Homo sapiens, Enrichr library LINCS L1000 Chem Pert

Set type: genes differentially expressed after treatment with a drug or compound
Resource: https://clue.io/

Up-regulated or higher (212):
COL9A3, RSRC2, CDKN2AIP, ZNF140, DDR1, CPB1, CLK4, CHI3L1, AKAP17A, TAF1D, MYRF, H2BC7, VAMP1, IST1, ARID4B, RAB9A, MS4A3, GADD45A, PLAAT3, FOSL2, ARL8B, CEMIP2, SNHG32, OLFML2B, NAB2,
HMOX1, NEU1, LRP10, H2BC21, CST1, ATF3, DUSP1, DNAJB9, N4BP2L2, PARP6, NACA, GADD45B, UAP1L1, CCND2, C1QB, FOXO3, RNMT, BHLHE41, RAE1, PDGFA, APPBP2, SNX11, SUCO, SPINK1, IFITM1,
SERPINH1, PSPC1, ABHD4, HSPB8, YTHDC1, UPP1, XBP1, BMAL1, CDKN1A, RAB13, AIF1, ADM, KLF10, FNBP4, RBM15, CLC, BEX1, KLHL24, RBM34, UPF3B, QPRT, TIPARP, NPC2, SAMSN1, SAP30,
BHLHE40, CYLD, SLC30A1, S100P, SCGB2A2, ZFP36, DDIT3, FOSL1, TENT5A, FOXO1, GOLGA8H, WSB1, STAB1, EIF2AK3, CXCL14, FOS, RRAGC, ZMYM2, GRN, SLC7A8, H1-2, IFI27, RLF, FNDC3B, LOC100499177,
HES1, SESN1, CCN1, CYTIP, OLFML3, SEC24A, IER2, MLLT11, CD163, PPM1D, CTSA, RRAGD, PGGHG, SLC31A2, MCOLN1, CADM1, SEC61G, CEBPB, CPA3, FCER1G, LGALS3, GNPDA1, SLC35D1, GATM, HLA-DQA1,
TFF3, NEFL, FOXO4, EGR1, ARAP2, PHF3, CCNL1, TUBB2A, ADGRG2, MAP1LC3B, SRP19, KDM3A, MMP9, ARFIP2, SST, MDK, DDB2, SLC2A3, AMDHD2, TUBB2B, H1-0, SOX9, ELL2, H2BC12L, MOSPD1,
SIK3, VCPKMT, COL1A1, RYBP, LTF, MICB, TNFRSF12A, ENPP1, PPP1R15A, TPBG, BCL3, SERPINA1, ZNF292, RESF1, IFI30, TIMP1, SLC7A7, PLOD2, NPTX2, GOLGA4, TESC, H4C8, MCL1, HEPH, GABARAPL1,
H2BC4, H2BC5, KDM5B, CCNL2, THUMPD2, KDM5A, ELANE, ID2, SCGB1D2, QPCT, YTHDF1, SETD5, SERP1, SQSTM1, TFE3, KHDC4, GEM, OFD1, MIR22HG, RAD9A, TPP1, NEAT1, COL11A1, H2AC6, RIOK3,
NQO2, RIT1, GALC, TREM1, TCN1, ATP6V1G1, VEGFA, JMJD6, LYPD1, ZNF165, PCSK5, LGALS8

Down-regulated or lower (151):
ABCC4 ACP3 ADAMTS1 ADD3 ADGRG6 ADH1B AKAP1 AKR1B1 AKR1B10 ALDH1A2 ALDH1A3 AMD1 ASS1 ATP1B1 ATP2B4 B3GNT1 B4GALT5 BCHE BDH1 C1orf116 CALD1 CCNA2 CCND1 CD47 CDK1
CDK19 CENPF CLCA4 CLMN COL6A1 CPNE3 CYB5A DAG1 DCT DCTPP1 DDIT4 DEGS1 DKK1 DPYSL2 EFEMP1 EHF EIF5A ELOVL6 ENO1 ETV1 FABP4 FABP5 FAM20B FHL1 FKBP1A
FN1 FOLH1 GHR GNB1 GNPTAB GPD1L GRB10 GUCY1A1 HLA-DQA1 HNRNPA0 HOXA10 HSD11B1 HSPA8 IDH1 IFT57 IGF1R IL1RN ITGA4 ITGA6 ITPR1 KCNN2 KLK2 KLK3 KRT15 KRT7
KRT81 LBR LGALS3BP LIMCH1 LIPA LMNB1 MAD2L1 MAGEA3 MAP1B MAT2A MCM3 ME2 MEIS1 MLANA MME MOCOS MYBL1 MYC MYCBP MYO1B NDC1 NEK2 NFIB NKX3-1 NR2F2
NREP NT5DC2 NUP93 PAK4 PBK PEBP1 PFKP PGK1 PPP3CA PRKACB PRKCD PSAT1 PSCA PSPH RARRES1 RCAN1 RFC5 RIOX2 SAMM50 SELENOW SFRP1 SLC4A4 SMARCD2 SMS SORD
SOX4 SPON2 SPP1 SRPX STEAP1 STK39 TBCB TCF4 TFDP1 TGFBR3 TMEM109 TMEM14A TMEM47 TMEM97 TMPO TMSB15A TNS1 TRIP13 TUBA1A TUBB TYRP1 UBE3C UQCRC2 WFDC2 YWHAB
ZMIZ1
